CPC014 HEPG2 6H-stock1n-27488-10.0
Homo sapiens, Enrichr library LINCS L1000 Chem Pert

Set type: genes differentially expressed after treatment with a drug or compound
Resource: https://clue.io/

Up-regulated or higher (71):
- ACAA2 (acetyl-CoA acyltransferase 2)
- ADARB1 (adenosine deaminase RNA specific B1)
- ADCY2 (adenylate cyclase 2)
- AFF1 (ALF transcription elongation factor 1)
- APBA1 (amyloid beta precursor protein binding family A member 1)
- APMAP (adipocyte plasma membrane associated protein)
- ARHGAP19 (Rho GTPase activating protein 19)
- ARID4B (AT-rich interaction domain 4B)
- ASPN (asporin)
- ATAD2 (ATPase family AAA domain containing 2)
- ATP6V0E1 (ATPase H+ transporting V0 subunit e1)
- BNC2 (basonuclin zinc finger protein 2)
- BRD3OS (BRD3 opposite strand)
- C5 (complement C5)
- C6orf62 (chromosome 6 open reading frame 62)
- CALU (calumenin)
- CAPZA2 (capping actin protein of muscle Z-line subunit alpha 2)
- CASP1 (caspase 1)
- CBLL1 (Cbl proto-oncogene like 1)
- CCHCR1 (coiled-coil alpha-helical rod protein 1)
- CCKAR (cholecystokinin A receptor)
- CCND2 (cyclin D2)
- CLN8 (CLN8 transmembrane ER and ERGIC protein)
- CMAS (cytidine monophosphate N-acetylneuraminic acid synthetase)
- COCH (cochlin)
- COPZ1 (coat protein complex I subunit zeta 1)
- CRK (CRK proto-oncogene, adaptor protein)
- DDX27 (DEAD-box helicase 27)
- DERA (deoxyribose-phosphate aldolase)
- DICER1 (dicer 1, ribonuclease III)
- DNAI2 (dynein axonemal intermediate chain 2)
- DR1 (down-regulator of transcription 1)
- EHD2 (EH domain containing 2)
- ENPP1 (ectonucleotide pyrophosphatase/phosphodiesterase 1)
- EP300 (EP300 lysine acetyltransferase)
- FRMPD1 (FERM and PDZ domain containing 1)
- HLA-DRA (major histocompatibility complex, class II, DR alpha)
- HLF (HLF transcription factor, PAR bZIP family member)
- HLTF (helicase like transcription factor)
- HOMER2 (homer scaffold protein 2)
- HSPG2 (heparan sulfate proteoglycan 2)
- HUNK (hormonally up-regulated Neu-associated kinase)
- IER3IP1 (immediate early response 3 interacting protein 1)
- IL17RC (interleukin 17 receptor C)
- ITCH (itchy E3 ubiquitin protein ligase)
- ITGB8 (integrin subunit beta 8)
- KAT8 (lysine acetyltransferase 8)
- LOXL1 (lysyl oxidase like 1)
- LOXL2 (lysyl oxidase like 2)
- NOX4 (NADPH oxidase 4)
- NPAS1 (neuronal PAS domain protein 1)
- NPY (neuropeptide Y)
- NR3C1 (nuclear receptor subfamily 3 group C member 1)
- PATJ (PATJ crumbs cell polarity complex component)
- PKP3 (plakophilin 3)
- POU3F2 (POU class 3 homeobox 2)
- PPID (peptidylprolyl isomerase D)
- PTGES (prostaglandin E synthase)
- PTK2B (protein tyrosine kinase 2 beta)
- PTMA (prothymosin alpha)
- PTPN13 (protein tyrosine phosphatase non-receptor type 13)
- RAP1GAP (RAP1 GTPase activating protein)
- RETSAT (retinol saturase)
- SDHB (succinate dehydrogenase complex iron sulfur subunit B)
- SMC3 (structural maintenance of chromosomes 3)
- SULT1E1 (sulfotransferase family 1E member 1)
- SYTL2 (synaptotagmin like 2)
- TBC1D1 (TBC1 domain family member 1)
- TMEM230 (transmembrane protein 230)
- USP14 (ubiquitin specific peptidase 14)
- XPNPEP2 (X-prolyl aminopeptidase 2)

Down-regulated or lower (38):
ADAR ADCY2 ANGPT2 AQP1 ARMH3 ARPP19 ASCL1 ASS1 ATP6V1D B3GNT3 BCL7A BEX4 C2 CA4 CALM3 CARMIL1 CDK1 CPSF7 DAG1 DDIT4 DHRS7 DOCK9 EED EFCAB11 EIF2B3
EPAS1 EVA1B FEV FMO2 GATA3 GNB1L HDAC6 HLA-DMA HLA-DRA PIK3C2B PLSCR1 RNH1 ZYX
